FOXD3 OE MOUSE GSE58960 CREEDSID GENE 1415 UP
Mus musculus (genes given as human orthologs), ChEA3 benchmark signatures

Content: genes that go up after a single transcription factor is knocked out, knocked down or overexpressed (GEO study)

Genes (247):
NREP, CFL1, KLHDC2, CUL1, CSNK2B, RBBP7, PRMT1, PIN1, CNN3, HNRNPA3, RPS11, RPL36A, EFNB2, RPL35A, MDK, COPS9, CCND2, PHLDA2, GJA1, NDUFC2, TUBA1A, SERF2, LIMD2, RPL26, ATP5F1B,
PGK1, SNRPB, PMM1, MTX1, TLR2, ARL3, ATP5F1C, PFDN4, MRPS34, LAPTM4B, LAPTM4A, RPL23A, POLD2, LGALS1, MYH10, TXNIP, NEFL, TMEM47, LARP1, CANX, SLC7A5, SMYD2, CHMP4B, NACA, LEFTY1,
LAMTOR1, AURKAIP1, RPL14, CSDE1, WDR75, SNX5, PYCR2, DNAJC7, PDCD5, FRMD4B, LRRC58, POLR2G, RAB5A, MAT2A, NUTF2, NEDD8, MAPK1IP1L, SNRNP27, CDK4, CKS1B, RPS15A, MORF4L2, RPS27A, TPM4, HNRNPA0,
CDK2AP1, SNRPD2, PSMA3, EIF3F, SNRPE, DNMT3B, STMN2, GRB10, BEND3, ID2, LSM3, PSENEN, DYNLL2, RHEB, TIMM8B, HMGN1, FABP5, FTH1, UBE2E1, ZCRB1, MDH2, TMA7, RPL15, NR1I4, NDUFA5,
PLS3, MFF, SNHG8, CALCA, NONO, YBX3, SRSF9, MEG3, DEK, ITM2A, CTSL, RAN, DDIT4, H2AZ1, TSEN15, C1QBP, SOX4, ROMO1, RPL27, PPIB, DUSP6, RPL19, MAGOH, SNX17, DDX39A,
DDX3X, ITM2C, H3-3B, AJUBA, CCN2, TRH, GYG1, MRTO4, LSM4, LPL, THOC7, MTHFD1, PSMC4, NDUFS6, STAG2, DNAJC9, TCEAL8, H3-3A, ABCC4, PPP1R1A, PRDX1, ITGA6, TBCA, KLHL9, CYCS,
MT1A, ARMCX1, MRPL12, SBK1, CBFB, ID3, ACTB, SULF1, ZC2HC1A, CCNG1, DUT, EEF1E1, DCTPP1, SSR3, GNG5, BEX3, MAGED1, DHX15, TCFL5, CACHD1, RCN2, DDX1, ATP5MK, PIM2, SLC25A3,
GNAI2, VDAC3, NDUFA2, AKR1A1, UQCRFS1, TIMM17A, SFRP2, EIF5A, ODC1, TMEM126A, FAT1, TVP23B, SRSF3, TOMM20, PGRMC1, EIF4G2, PGAM5, CD24, RPS27L, SINHCAF, TCF7L1, SKIL, KRTCAP2, RPL27A, UQCRH,
PITX2, PIK3CD, RPL22L1, NTAN1, PEBP1, PSIP1, RPL31, PPP2CA, SNHG4, MTM1, PSMA5, PIP4P2, CDKN1C, PRDX2, MYCN, RTN3, PPID, GLRX5, ID1, PROM1, TMEM147, TDG, CHCHD2, SOX11, SSRP1,
RPLP0, INA, RBPMS2, DDX5, CCZ1, DNMT3A, H2BC13, RBM3, MYL12B, PCBP2, LBR, SERPINE2, DUSP9, PXDN, RPS24, CMAS, FKBP1A, SMARCA1, VIM, PFN1, ATP6V1F, TOP1
